Organism: Homo sapiens
Source: Harmonizome dataset LINCS L1000 CMAP CRISPR Knockout Consensus Signatures
Set type: gene perturbation
Association: gene-gene associations by differential expression of gene A following perturbation of gene B
Measurement: gene expression by L1000 assay

Increased expression (250):
CPVL, TXNDC9, CXCL9, PHACTR2, SELENOP, GCH1, THBS1, PRKAR2B, PDGFC, HAL, LYZ, CDC20, PRDX2, CXCL12, CCNA2, RPS6KA5, ENPP1, TXNIP, PPP2R5E, PEG3, NBPF10, OSBPL8, DPYD, TMEM45A, DCPH1,
AKR7A2, AKR7A3, COL4A5, TMT1A, PBX3, MAP7, DDHD2, BEX1, GGH, STK10, DNAJC12, CADM1, FGL2, SGPP1, FAM162A, HACD3, SRP9, BLTP2, SFRP1, GUCY2C, HNRNPA3, CDCA4, MYCN, DNMT3B, CLU,
FZD5, SH3BGRL, CXCL13, VPS13C, SEPHS1, TBC1D9B, AGL, SLC39A6, ERLIN2, TDO2, ATP6V1B2, DHCR24, RAB38, ISOC1, IMPA2, C2CD5, SLC26A2, GATM, ACAP2, TLK1, FOXN3, ADAMDEC1, POLE2, RAD23B, CHN2,
SHTN1, INSIG1, IDO1, VRK1, ELP1, LAPTM4B, GAMT, ADAM28, AIF1, UBE2N, LRRC40, SFRP4, SUB1, FAM3C, ANKRD46, CAPN7, DSE, TMX1, PJA2, DUT, PLAGL1, PLXNC1, CD8A, RNF138, L1TD1,
PPP3CB, EDEM1, TNFSF13B, GALNT10, RAB2A, PAXIP1, PCF11, CD2, CD4, GNAO1, DLGAP5, DICER1, SYNE2, PRKAR1A, ACTR3, NPM3, RMI1, GET1, NFASC, TMEM131, SRPK2, ITGB3BP, FAM120A, ANP32E, FBN1,
ALDH2, GNAQ, MICAL2, MYB, WASHC4, CCR2, LEPROTL1, EIF4G1, PANK3, LTBP1, THOC7, PRKACB, H1-0, SPTSSA, HMGB3, CD164, GZMB, LRRC8D, INPP5A, TRAPPC8, INSM1, SATB2, TRIM13, SCARB2, LSM5,
OIP5, RAPSN, ATP13A3, SSX2IP, SOCS5, CREB1, PURA, NUCKS1, ARL5A, NREP, CCDC47, STAU2, ANKS1A, SLC38A1, XPO7, SCG5, ATF1, TRAPPC10, PRDX3, ETS2, CEMIP, RRS1, TIMM9, RNF38, PHTF2,
CEP350, RMND5A, ITK, EPHB2, PPM1H, PDPK1, DNASE1L3, KIF1B, ACAT1, ADARB1, NCKIPSD, GLS, DLG1, HAT1, ATP11B, TPD52, CCNE2, PRKCB, UGT2B17, EPB41L4B, FUCA1, LUM, CCL5, DYRK1A, SDC1,
RESF1, LST1, USP1, SMCO4, SNX4, ASF1A, PIP5K1B, NDFIP1, VLDLR, LRIG1, ITGB2, TNS3, CNOT7, KYAT3, JARID2, TMEM165, BICD2, NUP133, VDAC3, PMS1, CPD, ATP2A3, ATP8B4, UTRN, SEC24A,
RAB11A, PRPF40A, REV1, PSRC1, RIDA, FKBP1B, GALNT1, PIK3CB, HPRT1, SRSF1, FASN, RGS10, TM7SF2, NANOG, GLCE, TEX30, SERPINE2, KCNK3, ARHGEF9, GCA, IL32, NAT1, ALB, PRR7, NFYB

Decreased expression (250):
HSPA1A, CXCL8, TM4SF1, KLK11, AREG, KLK10, HSPB8, ADIRF, ABCG2, EMP1, CXCL5, AGR2, TFPI2, HSPB1, MAP4K4, AKAP12, FXYD5, TPM2, KRT19, RGCC, PDLIM4, S100A10, MALL, CRYAB, SOX9,
DHRS3, YBX3, SYNM, MDK, DKK1, HEATR1, GPX3, ATF4, MMP7, FOLR1, SRC, ATF3, BHLHE41, KRT14, DERA, S100A11, PDE4B, CXCL1, SAT1, FABP4, GPRC5A, ADAMTS1, TSPAN8, GSTP1, PUF60,
AQP3, HEY1, KRT13, CSGALNACT1, STC2, CHAC1, LTF, ATP9A, PRAME, IFI27, STEAP1, PTN, CYP4B1, COLEC12, VWF, SRPX, SERPINB1, GABARAPL1, KRT15, SERPINB5, BAMBI, IRS2, KRT7, HMOX1, PI3,
ASS1, RGS5, HSPH1, GABRE, SRPX2, KLK6, ALOX5AP, ANXA2P2, SERPINB2, JUP, TUFM, SQSTM1, MET, EEF1A2, PFKFB3, PFKP, ELF3, SLC7A11, KRT5, ANXA11, BTG3, MTUS1, RGS2, GADD45A, SELE,
HGF, TIMP4, CX3CL1, IGFBP2, NOTCH3, LHFPL2, QPCT, DOK5, NRCAM, FAM107A, IGFBP6, LAMB3, UTP14A, KLF2, BCL3, MVP, LGALS3, EFNA1, MAFF, CD34, CDKN1A, G0S2, UCHL1, KLHL24, S100P,
BASP1, CSRP2, TSPO, SERPINB6, PROM1, PMP22, TRAF3IP2, JUNB, PPP1R15A, MMP3, LGALS3BP, TBX2, CDC42SE1, ACLY, GABRP, KLK5, SLC12A2, PRSS21, RAMP1, MCAM, PMAIP1, ADM, BAALC, INHBB, LCN2,
PPFIBP2, IFI6, PRDX1, HOXB7, MEF2C, TP53I3, ARMCX6, NES, TM4SF20, LSR, PLXND1, CLTB, TMSB15A, KRT17, SLPI, STX4, C5AR1, ATP1A2, ISG20, ALDH3A1, TAF10, CXCL3, TBX3, CRABP2, GDF15,
ADGRL4, STC1, PCOLCE, CYB5A, APOLD1, CRABP1, TMEM243, SLC3A2, FTH1, KRT16, KLK7, PRPF4, PDGFRA, SULT1C2, ADAMTS5, GJA1, CLDN5, LMCD1, HMGA1, CNOT4, EPS8, CDH5, MME, CXCL2, TFF1,
ANXA2, HSPA5, COL6A2, LY6E, EIF5A, TFPI, IGFBP4, REG1A, DEPP1, MLF1, CD69, SLC2A5, SLC16A4, HSPA8, OLFML3, MGLL, H1-2, CALCOCO2, DES, UBE2L6, AKR1B10, ACKR1, APOL2, ABCC3, TNFAIP2,
LAMA4, PSCA, GRN, ZFP36, DEFB1, NME4, PDK4, MSX1, PPDPF, KCNJ16, SLC18A1, TCN1, WFDC2, MT1M, TNIP1, MMP1, NPR1, GLA, TMEM100, PCDH9, PMEPA1, FAM111A, MPPED2, KLF4, SPON2

Gene list: ROR1
receptor tyrosine kinase-like orphan receptor 1. This gene encodes a receptor tyrosine kinase-like orphan receptor that modulates neurite growth in the central nervous system. The encoded protein is a glycosylated type I membrane protein that belongs to the ROR subfamily of cell surface receptors. It is a pseudokinase that lacks catalytic activity and may interact with the non-canonical Wnt signalling pathway. This gene is highly expressed during early embryonic development but expressed at very low levels in adult tissues. Increased expression of this gene is associated with B-cell chronic lymphocytic leukaemia. Alternative splicing results in multiple transcript variants encoding different isoforms. [provided by RefSeq, Jun 2012] (NCBI Entrez Gene Database, 4919)
Link: https://ncbi.nlm.nih.gov/gene/4919
